Betamethasone dipropionate_LS 180
Homo sapiens, Harmonizome dataset Tahoe Therapeutics Tahoe 100M Perturbation Atlas

Betamethasone dipropionate perturbation in LS 180 cell line (Tahoe Therapeutics)

Set type: drug perturbation
Association: gene-drug perturbation associations by differential expression of gene following drug perturbation
Measurement: gene expression by RNA-seq

Increased expression (100):
FAT1 NALF1 NPSR1 KRT8 AGAP1 GMDS ALCAM NPM1 CEMIP ONECUT3 PTPRK GRIN2B HNRNPU LMO7 AHNAK TTC3 CDC42BPA ASPH EXT1 MDM2 HSPA8 ANTXR2 ZFAND3 GPHN RPL3
BTBD9 PDE4D APP MYH9 GREB1L DSCAM SLC35F3 EHBP1 MON2 LPP FRMD5 DSPP POF1B EEF2 KMT2C CADPS CANX ASCC3 SLCO1B3 BACE2 TAS2R14 PARD3B CCSER1 CD55 ARID1B
FAF1 KDM3A EIF3A CUX1 SAMD4A NAB1 PATJ TRAPPC9 RAD51B SSR1 DLGAP1 ANKRD17 DDX5 SLC7A11 UBR4 MSI2 AP3B1 CTNNA1 EIF4B RBM25 KLF5 NEBL BZW1 DYNC1H1 MPRIP
EXOC4 KANK1 VCL TTC17 KCNK1 SPTBN1 UBE3C ZC3HAV1 IMMP2L MBD5 NRXN3 MBNL2 TANC1 MAML3 OSBPL10 MYOF PHF3 EIF4A2 IGF1R HDLBP SMYD3 CTBP2 APBB2 MTAP TMSB4X

Decreased expression (100):
- GAPDH (glyceraldehyde-3-phosphate dehydrogenase)
- NDRG1 (N-myc downstream regulated 1)
- RPS6 (ribosomal protein S6)
- TXNIP (thioredoxin interacting protein)
- MUC6 (mucin 6, oligomeric mucus/gel-forming (gene/pseudogene))
- PTMA (prothymosin alpha)
- PABPC1 (poly(A) binding protein cytoplasmic 1)
- GPRC5A (G protein-coupled receptor class C group 5 member A)
- RPL35A (ribosomal protein L35a)
- HSP90B1 (heat shock protein 90 beta family member 1)
- PHLDA1 (pleckstrin homology like domain family A member 1)
- RPLP1 (ribosomal protein lateral stalk subunit P1)
- FTL (ferritin light chain)
- RPS19 (ribosomal protein S19)
- RPS8 (ribosomal protein S8)
- FTH1 (ferritin heavy chain 1)
- RPLP0 (ribosomal protein lateral stalk subunit P0)
- TMSB10 (thymosin beta 10)
- RPL34 (ribosomal protein L34)
- RBPJ (recombination signal binding protein for immunoglobulin kappa J region)
- TPT1 (tumor protein, translationally-controlled 1)
- RPS13 (ribosomal protein S13)
- P4HA1 (prolyl 4-hydroxylase subunit alpha 1)
- SERPINB1 (serpin family B member 1)
- ANXA2 (annexin A2)
- S100A9 (S100 calcium binding protein A9)
- S100A10 (S100 calcium binding protein A10)
- RPL12 (ribosomal protein L12)
- EZR (ezrin)
- RPL8 (ribosomal protein L8)
- KRT19 (keratin 19)
- PDIA3 (protein disulfide isomerase family A member 3)
- TNS4 (tensin 4)
- HMGA1 (high mobility group AT-hook 1)
- RPLP2 (ribosomal protein lateral stalk subunit P2)
- PTBP3 (polypyrimidine tract binding protein 3)
- PFN1 (profilin 1)
- S100A6 (S100 calcium binding protein A6)
- RPL32 (ribosomal protein L32)
- RPL9 (ribosomal protein L9)
- ERO1A (endoplasmic reticulum oxidoreductase 1 alpha)
- RPL23 (ribosomal protein L23)
- RPL36 (ribosomal protein L36)
- RPL11 (ribosomal protein L11)
- SLC12A2 (solute carrier family 12 member 2)
- HSPD1 (heat shock protein family D (Hsp60) member 1)
- RPL19 (ribosomal protein L19)
- HSPA5 (heat shock protein family A (Hsp70) member 5)
- RPS25 (ribosomal protein S25)
- HILPDA (hypoxia inducible lipid droplet associated)
- KMT2E (lysine methyltransferase 2E (inactive))
- RPL31 (ribosomal protein L31)
- ESYT2 (extended synaptotagmin 2)
- MT1X (metallothionein 1X)
- LOC102724023 (glutamine amidotransferase class 1 domain containing 3B)
- AREG (amphiregulin)
- FAM13A (family with sequence similarity 13 member A)
- MT2A (metallothionein 2A)
- PPDPF (pancreatic progenitor cell differentiation and proliferation factor)
- UBA6 (ubiquitin like modifier activating enzyme 6)
- RPS29 (ribosomal protein S29)
- RPS21 (ribosomal protein S21)
- FOS (Fos proto-oncogene, AP-1 transcription factor subunit)
- RPS23 (ribosomal protein S23)
- RPS11 (ribosomal protein S11)
- TMBIM6 (transmembrane BAX inhibitor motif containing 6)
- DDIT4 (DNA damage inducible transcript 4)
- PERP (p53 apoptosis effector related to PMP22)
- RPL28 (ribosomal protein L28)
- GSTP1 (glutathione S-transferase pi 1)
- TSC22D2 (TSC22 domain family member 2)
- RPS14 (ribosomal protein S14)
- EGR1 (early growth response 1)
- RPL37A (ribosomal protein L37a)
- RPL27A (ribosomal protein L27a)
- WDR45B (WD repeat domain 45B)
- HSP90AA1 (heat shock protein 90 alpha family class A member 1)
- HMGCS1 (3-hydroxy-3-methylglutaryl-CoA synthase 1)
- RPL7A (ribosomal protein L7a)
- UQCRB (ubiquinol-cytochrome c reductase binding protein)
- LGALS3 (galectin 3)
- P4HB (prolyl 4-hydroxylase subunit beta)
- NUCKS1 (nuclear casein kinase and cyclin dependent kinase substrate 1)
- RPL21 (ribosomal protein L21)
- TNFRSF10B (TNF receptor superfamily member 10b)
- SLC25A5 (solute carrier family 25 member 5)
- BAIAP2L1 (BAR/IMD domain containing adaptor protein 2 like 1)
- ZNF292 (zinc finger protein 292)
- FAM162A (family with sequence similarity 162 member A)
- ACTG1 (actin gamma 1)
- RPS10 (ribosomal protein S10)
- EEF1G (eukaryotic translation elongation factor 1 gamma)
- HERPUD1 (homocysteine inducible ER protein with ubiquitin like domain 1)
- CCNI (cyclin I)
- LGR4 (leucine rich repeat containing G protein-coupled receptor 4)
- SETD5 (SET domain containing 5)
- FOSL1 (FOS like 1, AP-1 transcription factor subunit)
- ELF3 (E74 like ETS transcription factor 3)
- LGALS4 (galectin 4)
- RPL17-C18orf32 (RPL17-C18orf32 readthrough)
